Organism: Homo sapiens
Source: Enrichr library L1000 Kinase and GPCR Perturbations
Set type: genes differentially expressed after knockdown, knockout, mutation or overexpression of the named gene
Resource: https://clue.io/

Up-regulated or higher (300):
FAM204A, CDYL, UBXN1, MUSK, CACNA1G, MTA2, PSMD7, CFAP74, SLC22A17, PEAK1, ACOX3, SHOX, PHACTR1, LETM1, MED12, CEP41, PPDPF, ABHD14A, CCDC87, SIM2, C22orf31, COX17, MAGEB4, FNBP1, EPB41L4A,
RPL13A, TUBA8, RBM41, RPL18, DVL2, DEPDC5, SEC23IP, PCDHGA1, RNF123, POU3F3, REG1CP, ABCD1, GPC1, LGALS13, THRA, DLGAP2, PFKFB1, CIRSR, WWOX, HOXB6, TEC, A2M, PBRM1, CDY1, EFHD1,
PRIM2, ERCC5, GREB1L, HLA-DOB, G3BP1, LIMA1, FAM13C, MAS1, UMPS, LDHA, IL12B, ARPC5L, AFF2, PRORP, ZNF446, MTF2, DGCR11, RPS20, SEPTIN2, PKIG, PPIA, DIMT1, NGRN, RACK1, SSX3,
YLPM1, ITPKA, CTAG2, TMEM184C, STXBP5L, CRYBB3, UGDH, MSI1, CACNA1F, STAG2, FAIM, PACSIN3, HDLBP, NXPH4, FARS2, NIPAL2, KRT33B, SLC25A1, TNKS, MUC8, PPIL6, LOC92249, XPNPEP2, MAPK8IP1, PON1,
RNF138, CACTIN, ASIC1, ALPL, OR7A5, FCER2, ZC3H3, DNM2, RPL19, RPL39, GNB1L, LARS2, POU2F1, OR2H1, NUFIP1, MZF1, YBX3, HTN1, PPIG, KIR2DL1, ACSL3, QTRT1, LOC100287483, NUDCD3, OR10C1,
NTRK3, MRPS18C, PARVB, SMARCC1, SNX11, TAF9B, EEF1A1, XPOT, LUC7L2, GPR3, MIA2, DCAF10, GDF11, NABP2, CCDC7, PDCD2, INCENP, IGF2BP3, MTSS1, CEACAM6, ABCB1, HPSE2, GLB1, NOL10, DNAJC4,
TAF7L, C1QL1, SLC26A2, KIF25-AS1, MCRS1, ZNF324B, SH3BP4, IL15, URB1, AFF3, SLC25A10, ZCWPW1, RPL41, SPACA1, TRPV5, TMEM161A, OPCML, GPR137, CRYBB2P1, DDO, KCTD17, RNF126, TACR1, IFIT1, ZCCHC14,
CTAGE1, RABL6, RABEP2, VAV1, SYNE3, SPP1, MTNR1A, GLRA2, TEX13B, BIRC2, BRS3, SKA1, LINC00597, PFKFB4, SZRD1, CFAP46, PTPN18, IFIT2, ELL, RPSA, CPVL, TUBB6, SIRPB1, SLPI, H2BC9,
CPNE7, MAPK3, HTR7, RPS12, RPL9, MC2R, TSC22D3, ZNF205-AS1, PPRC1, SENP7, RORB, ADCY7, SLITRK3, PRR14L, MLNR, XAB2, MAP3K10, POLR3E, CDH7, IFI35, SLC22A7, SIX1, LIN37, EHMT1, CLDN9,
CHRNG, MAL, GDAP2, SEMA6B, IKZF5, PDCD4, SMR3B, KREMEN2, SLC6A9, GML, PDE7B, DDIT4, POFUT2, MCF2L2, MPHOSPH10, HOMER2, H4C6, LPIN1, SPO11, KLHL28, GLP2R, IBA57, SP110, FKBPL, RPL24,
SRP54, THUMPD1, RING1, CEP290, EPHA1, KLK13, QPRT, HOXB5, H2AC4, EGF, KPTN, LSM3, NELFA, THOC6, TET3, WIZ, ADARB2, NGDN, CROCC, HHEX, CCR8, CLCNKB, EEF1G, RAB6B, GK,
HUS1, EMX1, RPL13, RREB1, RPS10, CSTF2, PRKCE, KRT9, RPS2P45, CEP131, ITGB3BP, CBLB, GNL2, SIGLEC8, RPS23, DHRS7, KLHDC2, KANK3, HRH4, RPS18, GFER, HS3ST3B1, RPS27, ZBTB5, DOP1B

Down-regulated or lower (300):
ACADSB, ACAN, ACHE, ADAM22, ADGRB3, AGER, AGL, AGTR2, AKIRIN2-AS1, ALG12, ALG5, ALPI, ANK2, ANKRD1, AP2A2, APOE, ARMCX4, ASPA, ASPHD1, ATIC, AVL9, AVP, B3GALNT1, B4GALT3, BAG1,
BCL2, BEST2, BICRAL, BMPR2, BNIP3, BRAP, C11orf58, CAAP1, CACNA1A, CACNA1I, CALM1, CATSPERB, CCKBR, CD36, CD48, CDH20, CELF3, CFL1, CHMP2B, CHMP4A, CHST8, CIDEA, CIDEC, CLEC2B, CLOCK,
CMPK1, COLEC10, COQ8B, COX7C, CSRP1, CTAGE11P, CTRL, CYP27A1, CYP39A1, DCAF15, DCK, DDRGK1, DDX19A, DESI2, DGCR8, DGKA, DLEU1, DLG2, DNAJB12, DNM1L, DOK3, DSCAM, DUSP9, DYNC2LI1, ECHDC3,
EFCC1, EFR3B, EIF2S3, EIF4G2, ELL2, EN2, ENOX2, EPM2A, EPS15, ETV7, FAM149B1, FAM89B, FBXW10B, FFAR3, FGF16, FGF22, FICD, FN1, FOXN1, FOXRED2, FRK, GAPDH, GATA3, GDE1, GLRB,
GMEB2, GNAT1, GNB1, GNPDA1, GON4L, GOSR2, GPATCH2L, GRM1, GTF2E2, H4C4, HACD3, HERC3, HEXA-AS1, HNRNPDL, HNRNPH3, HOXD10, HSD17B14, HSPA8, HTR1A, HTR1D, IAPP, IRAK1, IRGC, IRS4, IST1,
ITM2B, KIAA1661, KIF24, KIF2A, KLHL11, KLHL22, KLK14, KRIT1, LAMA1, LBR, LHFPL6, LIME1, LINC00260, LOC51145, LOC730227, LTBP2, LYL1, LYZL6, MADD, MAP3K5, MAP3K7, MAP7D1, MAPKAPK2, MAPKAPK5, MCAT,
MEF2D, MEG3, MFN1, MGAT5, MIP, MITF, MLXIP, MOBP, MOS, MR1, MRPS2, MTHFD2L, MTO1, MTOR, MYEF2, MYOF, NECTIN1, NKX2-5, NKX3-1, NLE1, NME8, NR3C2, NRAS, NRF1, NSL1,
NT5DC3, OGFRL1, OR7E47P, OSGIN1, OTUD4, OVOL2, P2RY4, PAFAH2, PALS2, PAPPA, PARP8, PART1, PARVA, PCDHGA10, PDE11A, PDE6A, PDLIM5, PDS5B, PEX26, PEX7, PGAM2, PHTF1, PIGA, PIK3C3, PIK3IP1,
PIN1P1, PITX3, PLA2G12A, PLEKHH3, PNMA3, POGK, POLA1, POLH, POLR2B, POPDC2, POU4F2, POU6F1, PPP1R8, PPP6R2, PPY2P, PRKD1, PRRG2, PRX, PSMA1, PSMD5, PTPRG, PUM3, PURG, PYGO1, RAB1B,
RAB27B, RAB40AL, RBMY2FP, RER1, RFNG, RNF103, RPS24, RPS4X, RSRC1, RSU1, SCNN1A, SCRT1, SDK2, SEC31B, SEMA4A, SEPTIN11, SH2B1, SLAMF7, SLC25A14, SLC25A16, SLC25A22, SLC38A6, SLC7A2, SLC8A1, SLC9A2,
SMAD7, SMARCD3, SMG6, SMPDL3B, SMTN, SNTB2, SPRYD7, SRRM1, SRSF10, SSR4, STX11, TALDO1, TDRD3, TEP1, TES, TGM2, TMBIM1, TNIP1, TNR, TPT1, TPT1P8, TRIM17, TRIM3, TRNAU1AP, TRO,
TRPM2, TYK2, UBE2D3, VCPIP1, VPS53, VSIG10, VSTM4, WBP4, WNT2, WTAP, WWC2, YIPF4, YWHAH, ZC3HAV1, ZKSCAN4, ZMYM1, ZNF174, ZNF214, ZNF250, ZNF253, ZNF304, ZNF415, ZNF550, ZNF623, ZRSR2

Gene list: FZD6 knockdown 96h HT29
